Organism: Homo sapiens
Source: Enrichr library RNAseq Automatic GEO Signatures Human
Set type: genes differentially expressed between conditions of a GEO RNA-seq study

Up-regulated or higher (250):
HELZ2, CDH17, TPM4, TNC, MT-ND6, UAP1, MFGE8, ADAM23, RNASET2, TP53RK, SESN2, TUBB6, FSTL3, SOX7, TP53INP1, MTRNR2L6, RHOC, CDH13, ADRM1, SPARC, RP11-298I3.5, MGAT4A, SEMA7A, ARRDC4, TPD52,
KRT15, PCDHAC2, FHL2, CD82, MOK, NAV2, HSP90AA1, HSPG2, ASL, TAGLN, NAV3, ZNFX1, MXD4, XDH, PDZK1IP1, BP-21264C1.1, TRAF1, BASP1, SS18L1, PTPN1, ZNF512B, DNAJC5, PLAT, CYFIP2, PLEKHG3,
AOX1, STAU1, SLC16A2, SERINC2, PTPN22, GNAS, GSDME, UBE2C, TTYH3, C3, B4GALT5, ROBO4, GPX1, CCL2, CCDC80, RGS4, GCNT2, LIMA1, MYH16, FGF1, LAMC2, MAN1A1, TRIM22, SDC4, MMP9,
SERTM2, ACTBL2, TAX1BP3, ZMAT3, RP11-757F18.3, SMPD1, CPA4, CLU, EFR3B, TSPAN18, MTRNR2L12, YWHAB, WWC1, KHDRBS3, GABBR2, MGAM, EDA2R, RAD51L3-RFFL, ARFGEF3, PIGT, TOMM34, CAVIN1, DDX27, FGF5, DDB2,
ERCC2, TIMP1, MME, ARHGAP22, PALM2AKAP2, HOMER3, BNC2, SHISA2, FDXR, HLA-C, SPOCK1, CADM1, CITED2, RIN1, MARCHF4, YBX3, CORO2B, PHLDA3, CDH4, LCP1, UNC5B, PSMA7, NEXN, CD163L1, TUBA1A,
RPS27L, NFKBIE, SLFN5, ARFGAP1, SYNPO, RASSF2, SH3BGRL2, KIF1C, PLXNB3, FN1, GLIPR1, PLK3, TPM1, TAGLN2, COL6A2, NINJ1, IGFBP7, ADAMTS6, ABTB3, SULF2, ATP9A, MAST4, MT-CYB, SSR3, GSN,
NDUFC2-KCTD14, KLRC1, F2RL2, NEGR1, PLEKHG4, ATP8B1, PLAUR, CTSB, GADD45A, TEX15, CES4A, CCNE1, PDPN, SLPI, SERPINA1, TIGAR, PLTP, IDH2, AGRN, ADGRL2, GPR87, PMEPA1, KRT18, CTSZ, RPS6KA2,
MDM2, MYL9, TMEM132A, GJB2, BGN, IL32, ASS1, TNFRSF21, CTD-3074O7.11, RTF2, AEN, INAVA, KRTAP2-3, EFNB1, BTG3, PTPRB, SERPINB7, SGK1, CDKN1A, KCTD12, UBE2H, CDH6, FLNC, TRPM2, JPH1,
RRM2B, TUBB3, DOCK2, SPOCD1, MTUS1, MTRNR2L8, SUSD4, ZNF185, MCAM, PEA15, SAT1, ENTREP2, DGKA, PHLDB2, MIDN, BTG2, UBE2V1, RBM24, DUSP1, SH3BGRL3, ENPP4, CD40, NEO1, RFTN1, FXYD5,
FSTL1, SLC28A3, MPP4, KITLG, PAG1, EIF3CL, OXCT1, DENND2A, ANKRD13A, KRTAP2-1, HLA-B, HOMER1, SMTN, TPD52L2, SERPINB8, ELL2, PRELID3B, GBP2, TGFBI, ADAMTSL1, FRMD6, ENC1, FADS3, RBM38, COL6A1

Down-regulated or lower (250):
ABCA2, ABI3BP, AC023283.1, AC090498.1, ACADSB, ACSL3, ACTL6A, ADAMTS9, ADGRG6, AFAP1L2, AFF3, AIFM2, AKR1C3, ALDH18A1, ALDH1L2, ALDH3A2, ANAPC16, ANKRD33B, ANXA7, ARHGAP19, ARL3, ASNS, ATE1, ATP9B, B3GALNT1,
BEND3, BEND3P3, BICC1, BMPR1A, C5, CA12, CACNA2D4, CACUL1, CBS, CD109, CDC50A, CEP55, CFH, CGNL1, CHDH, CHST15, CHUK, CLDN1, CNTNAP3, CNTRL, COX15, COX20, CTBP2, CWF19L1, CYBRD1,
CYP4V2, DCLRE1A, DCUN1D1, DDIT4, DGKG, DHX32, DNA2, DNAJB12, DNAJC9, DNM1, DOCK1, DPYD, DYSF, ECHS1, ECT2, EHD2, EIF2B5, EMP1, ERLIN1, ETV5, EVI2B, FAM149B1, FAM20C, FAT4, FGFR4,
FHIP2A, FHOD3, FRA10AC1, FTH1, FTL, FXR1, FZD1, G6PD, GAS2L3, GFRA1, GHITM, GLIS3, GNB4, GNE, GPR160, GPRC5B, GPRC5C, HECW1, HELLS, HIF1AN, HOGA1, HPS1, HSPA5, HTRA1, IDE,
IFT80, IGFBP3, INPP5F, INSIG1, ITGA1, ITPR3, JMJD1C, KCNAB2, KCNIP1, KCNMA1, KIF11, KIF12, KIF20B, KIFBP, KRT8, LCOR, LDLR, LGR5, LXN, MAP3K5, MBP, MCM6, MCMBP, MCTP1, MCU,
MDFIC, MECOM, MEGF9, MFN1, MICU1, MKI67, MMS19, MOB3A, MPP1, MRPS16, MYO18A, MYOF, NCOA7, NDRG1, NHLRC2, NLGN1, NNT, NPC1, NQO1, NQO2, NRIP1, NSMCE4A, NT5C2, NTRK3, OAT,
OGA, OLFML2B, PAK3, PALD1, PAQR5, PAQR8, PATJ, PAX5, PCBD1, PCCA, PDZD8, PHC3, PHGDH, PIR, PKNOX1, PLAC8, POFUT4, PPA1, PPARA, PPARG, PPP3CB, PRKCI, PRXL2A, PSAT1, PTEN,
RALGPS2, RAPGEF3, RBM47, REEP3, RP11-548K23.11, RPL22L1, RSRC1, SCD, SEC24C, SEC62, SEL1L3, SEMA5A, SFXN2, SHANK2, SHISAL1, SHLD2, SHOC2, SHOX2, SHTN1, SLC20A1, SLC22A23, SLC48A1, SLC6A9, SLC7A11, SLCO3A1,
SLF2, SLK, SMAD6, SMC3, SMC4, SNTB1, SORBS1, SOX9, SPP1, SPRY2, SPTLC3, SQSTM1, SREBF1, SRGAP1, STON1, STOX1, SYNE3, SYT14, SYT15, TBC1D12, TBL1XR1, TDO2, TESC, TIMP2, TMEM163,
TMEM233, TRIB2, TRIM16, TRIM16L, TRIM38, TRIM59, TSPAN15, UCP2, UGDH, UNC5C, UPP1, USP13, USP54, VCAN, VCL, VPS26A, VSIR, WAPL, XRCC4, ZCCHC24, ZDHHC16, ZDHHC6, ZNF114, ZNF385D, ZNF488

Set: Altered C1Orf106 Papillary Thyroid GSE100392 1
Study: GSE100392
